Organism: Homo sapiens
Source: Enrichr library LINCS L1000 Chem Pert
Set type: genes differentially expressed after treatment with a drug or compound
Resource: https://clue.io/

Up-regulated or higher (45):
- ARHGEF2 (Rho/Rac guanine nucleotide exchange factor 2)
- HEY1 (hes related family bHLH transcription factor with YRPW motif 1)
- BRD2 (bromodomain containing 2)
- CAMK2N1 (calcium/calmodulin dependent protein kinase II inhibitor 1)
- ATP2A3 (ATPase sarcoplasmic/endoplasmic reticulum Ca2+ transporting 3)
- SCGB1A1 (secretoglobin family 1A member 1)
- TNFAIP6 (TNF alpha induced protein 6)
- PFN2 (profilin 2)
- CILP (cartilage intermediate layer protein)
- TPR (translocated promoter region, nuclear basket protein)
- CHI3L1 (chitinase 3 like 1)
- TXNIP (thioredoxin interacting protein)
- SERPINF1 (serpin family F member 1)
- NETO2 (neuropilin and tolloid like 2)
- G0S2 (G0/G1 switch 2)
- H4C3 (H4 clustered histone 3)
- ENPP2 (ectonucleotide pyrophosphatase/phosphodiesterase 2)
- SELENOW (selenoprotein W)
- RYBP (RING1 and YY1 binding protein)
- SATB1 (SATB homeobox 1)
- GPM6B (glycoprotein M6B)
- GALNT12 (polypeptide N-acetylgalactosaminyltransferase 12)
- SYNGR3 (synaptogyrin 3)
- SRRM2 (serine/arginine repetitive matrix 2)
- EGFR (epidermal growth factor receptor)
- TSPAN13 (tetraspanin 13)
- GRB10 (growth factor receptor bound protein 10)
- EIF5A (eukaryotic translation initiation factor 5A)
- CLIC2 (CLIC family member 2)
- HLA-DQA1 (major histocompatibility complex, class II, DQ alpha 1)
- PHKB (phosphorylase kinase regulatory subunit beta)
- SRPX (sushi repeat containing protein X-linked)
- TUBA4A (tubulin alpha 4a)
- IL1R2 (interleukin 1 receptor type 2)
- PLPP3 (phospholipid phosphatase 3)
- NEFH (neurofilament heavy chain)
- ITGB1BP1 (integrin subunit beta 1 binding protein 1)
- F3 (coagulation factor III, tissue factor)
- GTPBP8 (GTP binding protein 8)
- JAG1 (jagged canonical Notch ligand 1)
- TUBB2B (tubulin beta 2B class IIb)
- TUBB2A (tubulin beta 2A class IIa)
- SLC2A3 (solute carrier family 2 member 3)
- GJA1 (gap junction protein alpha 1)
- CYP4B1 (cytochrome P450 family 4 subfamily B member 1)

Down-regulated or lower (41):
- GOLGA8H (golgin A8 family member H)
- CRAT (carnitine O-acetyltransferase)
- PIP (prolactin induced protein)
- SCGB2A2 (secretoglobin family 2A member 2)
- AK2 (adenylate kinase 2)
- SULF1 (sulfatase 1)
- GNAI1 (G protein subunit alpha i1)
- CCNF (cyclin F)
- GPM6A (glycoprotein M6A)
- APBB2 (amyloid beta precursor protein binding family B member 2)
- PKP4 (plakophilin 4)
- TIA1 (TIA1 cytotoxic granule associated RNA binding protein)
- PIP4K2B (phosphatidylinositol-5-phosphate 4-kinase type 2 beta)
- RNMT (RNA guanine-7 methyltransferase)
- AVL9 (AVL9 cell migration associated)
- LGALS8 (galectin 8)
- JADE2 (jade family PHD finger 2)
- DKK1 (dickkopf Wnt signaling pathway inhibitor 1)
- SPAG4 (sperm associated antigen 4)
- RGS1 (regulator of G protein signaling 1)
- SCD (stearoyl-CoA desaturase)
- PBX3 (PBX homeobox 3)
- CDH11 (cadherin 11)
- TMCC1 (transmembrane and coiled-coil domain family 1)
- SH3BP4 (SH3 domain binding protein 4)
- TSPAN8 (tetraspanin 8)
- PDE4B (phosphodiesterase 4B)
- APPBP2 (amyloid beta precursor protein binding protein 2)
- GSTM3 (glutathione S-transferase mu 3)
- SCUBE2 (signal peptide, CUB domain and EGF like domain containing 2)
- KRT7 (keratin 7)
- CEMIP2 (cell migration inducing hyaluronidase 2)
- GSTA4 (glutathione S-transferase alpha 4)
- FBXW2 (F-box and WD repeat domain containing 2)
- ATXN1 (ataxin 1)
- LGALS1 (galectin 1)
- STC2 (stanniocalcin 2)
- CXCL14 (C-X-C motif chemokine ligand 14)
- ITGB1BP1 (integrin subunit beta 1 binding protein 1)
- RFX5 (regulatory factor X5)
- CHD9 (chromodomain helicase DNA binding protein 9)

Gene list: LJP006 MCF7 3H-BMS-345541-0.12
